Vinblastine-0.08 mg/kg in Saline-Rat-Bone marrow-0.25d
Rattus norvegicus, Enrichr library DrugMatrix

Set type: genes differentially expressed in rat or human cells and tissues after a compound
Resource: https://ntp.niehs.nih.gov/drugmatrix/

Up-regulated or higher (305):
Acaa2, Acly, Acta1, Acyp1, Adora3, Akt1, Akt2, Alas2, Aldh3a2, Ankrd10, Ankrd13c, Anp32e, Anxa1, Arhgap11a, Arhgap27, Arl8b, Arrb2, Atp2b1, Atp5f1a, Atp5mc1, Atp5mf, Atp6v1a, Bcas2, Bnip3l, Bpgm,
Brk1, Brox, Btf3, Btg2, C17h6orf62-ps1, Ca2, Calm2, Cand1, Canx, Capn7, Ccl6, Ccni, Ccnl1, Cd1d1, Cd2bp2, Cd36, Cd53, Cdc50a, Cdca8, Cdk1, Cdk19, Cdv3l1, Ceacam1, Cert1, Cfap20,
Cfl1, Chchd3, Chmp5, Chordc1, Chtopl1, Churc1, Cib1, Cic, Ckm, Cks2, Clk3, Cltc, Cnp, Commd8, Copb2, Cox5a, Coxfa4l3, Cs, Ctbp1, Ctnnbl1, Dalrd3, Ddx39a, Ddx54, Dgkd, Dhx38,
Dnajc9, Dnmt1, Dnpep, Dstn, Dynll1, Eif3h, Eif4e, Eif5, Eif5b-ps1, Eri1, Espl1, Fbxo11, Fen1, Fgf9, Fth1, Fundc1, Furin, Gbe1, Gclc, Glb1, Glcci1, Glod5, Glul, Gmfg, Gpsm2,
Gpsm3, Gripap1, Guk1, H1f0, H2ax, H2az2, Hadhb, Haus4, Hemgn, HIAT1, Hk1, Hmbs, Hmga2, Hmgb1, Hmgn1, Hnrnpf, Hnrnpk, Hnrnpm, Hp1bp3, Hspa5, Hspe1, Hypk, Ifit1, Ifrd1, Ip6k1,
Irak1, Irf7, Jak3, Jmjd1c, Pnp, Kmt5a, Lamtor4, Ldhal1, Lgals3, Lig4, LOC120102456, LOC685548, Lsm12, Lsm14a, Lsm5, Lyl1, Lypla2, Macir, Mcm5, Mdh2, Memo1, Mfn2, Mgmt, Mgst1, Mier1,
Mki67, Mkrn1, Mmp14, Mmp9, Mrfap1, Mrpl43, Mrps12, Msl2, Mthfd2, Mxd4, Myh9, Myl11, Ncapd2, Ncbp1, Ndufa3, Ndufb10, Ndufb5, Ndufv2, Nedd4l, Nfe2, Nfe2l2, Nid2, Nlgn2, Nme2, Nop58,
Notch2, Npm1, Npy, Nup107, Nxt1, Oas1k, Os9, Park7, Pcbp1, Pecr, Pgk1, Pip4k2a, Pnrc1, Polr2f, Ppp2cb, Prdx2, Prph, Prps1, Prr13, Psma6, Psmb4, Psmd2, Ptcd3, Ptpn6, Rab24,
Rab27a, Rab5if, Rab6a, Racgap1, Rack1, Ranbp9, Rassf5, Rbbp7, Rbm17, Rbm39, Rbm8a, RBMXRT, RGD1561181, RGD1564906, Rhog, Rnasel, Rnaset2, Rnf10, Rpl13a, Rpl23, Rpl29, Rpl32, Rpl35a, Rps10, Rps11,
Rps15, Rps19, Rps20, Rps5, Rps6, Rps7-ps20, Rps8, Rpsa, Rrm1, Rsad2, S100a9, Sdcbp, Sec11a, Serbp1, Sfpq, Sh3bgrl3, Slc30a9, Slc38a2, Slc40a1, Sltm, Smap2, Snip1, Snrpb, Snrpel1, Snw1,
Snx3, Sod1, Son, Sptbn1, Srgn, Srsf11, Ssb, St3gal5, Stard7, Stk10, Stmn1, Synj1, Syvn1, Tacr1, Tardbp, Tbca, Tcp1, Tfam, Tfrc, Tln1, Tmcc2, Tmed2, Tmed9, Tmem14c, Tmod1,
Tmod3, Tnni2, Trappc13, Tsc22d1, Tsc22d4, Ttyh3, Tuba1b, Txn1, Txnip, Uba2, Ube2b, Ubl3, Ubr7, Uhrf2, Uqcrh, Urod, Vdac2, Vdac3, Vim, Wdr1, Wipf1, Xpo1, Xpo7, Ybx3, Zc3h15-ps3,
Zfand6, Zfp260, Zfp36l1, Zfp36l2, Zfp638

Down-regulated or lower (295):
Acta2, Bloc1s2, Arl5c, Ucp2, Alox5ap, Mob2, Copz1, Tagln2, Eef1b2, Cotl1, Cstb, Srd5a3, Gss, Adra1b, Aif1, Phospho1, Id3, Tmem256, Katnbl1, Fech, Rab29, Cnn2, Grn, Tubb4b, Cabin1,
Psmd13, Raly, Prkag1, Tpm2, Setd1a, Ypel3, Cd63, Chd3, Cdc45, Fgl2, Mmp2, Pgap6, Arl4a, Sae1, Pycard, Ppp1cc, P4hb, Fcnb, Rpp30, Nsun2, Kifc1, Cdc42, Pcmtd2, Kansl2, Cops4,
Tpm4, Jchain, Sms, Faap24, Septin5, Atp6v0b, Polr2i, Pgam1, Mta2, Flna, Tgfbr1, Eif4e2, Papss1, Calm3, Swi5, Fcf1, Popdc2, Utp3, Cxhxorf38, Abcb10, Hal, Rhoc, Psmc4, Lamtor1, Odc1,
Ppp3ca, Spc24, Hdgfl2, Pabir1, Pcyt1a, Bach1, Stmp1, Arrdc1, Spp1, Dennd4b, Rab8b, Gtpbp2, Cisd1, Kcna2, Mat2b, Rmi1, Vps29, Anapc2, Trim28, Khk, Exoc3l4, Pola2, Foxa3, Ncln, Col1a1,
Zfp414, Smad5, Hdac1, Psma1, Limd2, Cbx5, Slc6a18, Cnpy3, Rbbp6, Ppa1, Fam193b, Tfdp1, Col10a1, Smco4, Rgs19, Trappc1, Isyna1, Rrp7a, Eif2s1, Bsg, Mbd3, Dazap1, Sft2d1, Rpl10, Timm17a,
Maf1, Akr1a1, Rgr, Arid2, Zranb3, Sars1, Apoa1, Ptp4a3, Nudt21, Lsp1, Dot1l, Ppp1ca, LOC366772, Rab11b, Chst12, Rabl6, Dohh, Kel, Daam1, Dapk1, Dhrs1, Atp1a3, Ncaph2, Fzd5, Itm2c,
Adra2b, Rpl6, Banf1, Asxl1, Sf3b2, RT1-Da, Ibsp, Atp6v1c1, Kntc1, Stk38, Psmb7, Rpl39, Klf4, Mpp1, Farsb, Ccr5, Map2k5, F5, Tpsb2, Slc66a2, Fermt3, Med20, Arpc1a, Cirsr, Ctdsp1,
Ubqln4, Tyrobp, Nudt16l1, Slc4a1, Bap1, Thpol1, Psmb3, Npc2, Asic3, Lyar, Psme4, Capn15, Slpi, Csrp1, Psme1, RGD1563521, Tpt1, Srrm2, Trir, Ndufb8, Kmt2b, Sparc, Hmgn3, Cnot8, Ppp4r3a,
Pcolce, Psmb10, Gsta2, Prpsap2, Rpl10a, Cpeb4, Gpc1, Psmd3, C1qbp, Ctsh, Prf1, Cmtm7, Cep85, Marf1, Cxcl12, Atp5mc2, Baz1b, Creg1, Rbm3, Ddx1, Prc1, Itpa, Pkd2, Tubb5, Rps3a,
Hmgb2, Rai14, Alad, Emb, Usp3, Rpl12, Idh3g, Deaf1, Slc7a7, Pcsk7, Orm1, Lyz2, Brd2, Ddx27, Mag, Sert1, Numa1, Irf9, Abcb6, Manbal, Pttg1ip, Pip5k1c, Isca2, Dusp2, Mgat3,
Fcna, Ggh, Arhgdib, Acp5, Pdia3, Ostf1, Polr2c, Rasa3, Plac8, Igfbp5, Adam15, Lrba, Pklr, Fancd2, Tnc, Cavin2, Cc2d1b, Srsf5, Unc119, Cndp1, ARD1, Nkg7, Mrps5, Selenop, Sdhb,
Ghdc, S100a4, Nap1l1, Alox15, Emc6, Tnfsf12, Gpx3, Scn4a, S100b, Prg2, Hspa8, Arf5, Slc7a9, Psmd11, Kcnn4, Inpp5f, Samm50, Rexo2, Ywhag, Pts
